BRD-A25687296_-666_A375_6.0_h_10.0_um
Homo sapiens, Harmonizome dataset LINCS L1000 CMAP Signatures of Differentially Expressed Genes for Small Molecules

Set type: small molecule perturbation
Association: gene-small molecule associations by differential expression of gene following small molecule perturbation
Measurement: gene expression by L1000 assay

Increased expression (120):
- RNMT (RNA guanine-7 methyltransferase)
- PTBP2 (polypyrimidine tract binding protein 2)
- SMAD3 (SMAD family member 3)
- CCN1 (cellular communication network factor 1)
- H1-0 (H1.0 linker histone)
- NFKBIA (NFKB inhibitor alpha)
- RRS1 (regulator of ribosome synthesis 1)
- KRCC1 (lysine rich coiled-coil 1)
- BIK (BCL2 interacting killer)
- MT1F (metallothionein 1F)
- NKTR (natural killer cell triggering receptor)
- CCL18 (C-C motif chemokine ligand 18)
- ZFP36 (ZFP36 zinc finger CCCH-type)
- TIPARP (TCDD inducible poly(ADP-ribose) polymerase)
- SNAPC1 (small nuclear RNA activating complex polypeptide 1)
- H2BC9 (H2B clustered histone 9)
- DUSP1 (dual specificity phosphatase 1)
- GCC2 (GRIP and coiled-coil domain containing 2)
- TAF1D (TATA-box binding protein associated factor, RNA polymerase I subunit D)
- SLC16A6 (solute carrier family 16 member 6)
- MAGEA12 (MAGE family member A12)
- FOSB (FosB proto-oncogene, AP-1 transcription factor subunit)
- H4C8 (H4 clustered histone 8)
- TCIM (transcriptional and immune response regulator)
- C21orf91 (chromosome 21 open reading frame 91)
- PPP1R15A (protein phosphatase 1 regulatory subunit 15A)
- THUMPD2 (THUMP domain 2 tRNA and snRNA guanosine methyltransferase)
- BCL2A1 (BCL2 related protein A1)
- KIAA0485
- BHLHE41 (basic helix-loop-helix family member e41)
- GADD45A (growth arrest and DNA damage inducible alpha)
- H2BC7 (H2B clustered histone 7)
- H2BC8 (H2B clustered histone 8)
- TRMT13 (tRNA methyltransferase 13)
- TGIF1 (TGFB induced factor homeobox 1)
- BBX (BBX high mobility group box domain containing)
- ZNF586 (zinc finger protein 586)
- PCBP2 (poly(rC) binding protein 2)
- CLK4 (CDC like kinase 4)
- ADD3 (adducin 3)
- ANKRD28 (ankyrin repeat domain 28)
- DUSP10 (dual specificity phosphatase 10)
- GADD45B (growth arrest and DNA damage inducible beta)
- CHIC2 (cysteine rich hydrophobic domain 2)
- MAFF (MAF bZIP transcription factor F)
- RSRC2 (arginine and serine rich coiled-coil 2)
- H2AC8 (H2A clustered histone 8)
- TOGARAM1 (TOG array regulator of axonemal microtubules 1)
- TNFAIP3 (TNF alpha induced protein 3)
- JMJD6 (jumonji domain containing 6, arginine demethylase and lysine hydroxylase)
- NTRK2 (neurotrophic receptor tyrosine kinase 2)
- JUNB (JunB proto-oncogene, AP-1 transcription factor subunit)
- H1-2 (H1.2 linker histone, cluster member)
- LY75 (lymphocyte antigen 75)
- ELF1 (E74 like ETS transcription factor 1)
- KLF2 (KLF transcription factor 2)
- RIOK3 (RIO kinase 3)
- BAZ2B (bromodomain adjacent to zinc finger domain 2B)
- MAGEA6 (MAGE family member A6)
- RHOB (ras homolog family member B)
- LPXN (leupaxin)
- MAGEA3 (MAGE family member A3)
- TUFT1 (tuftelin 1)
- MT1HL1 (metallothionein 1H like 1)
- 1060P11.3
- CDKN1C (cyclin dependent kinase inhibitor 1C)
- TEX10 (testis expressed 10)
- FAM13A (family with sequence similarity 13 member A)
- PSPC1 (paraspeckle component 1)
- NR4A2 (nuclear receptor subfamily 4 group A member 2)
- H2BC6 (H2B clustered histone 6)
- FOS (Fos proto-oncogene, AP-1 transcription factor subunit)
- EGR3 (early growth response 3)
- CXCL8 (C-X-C motif chemokine ligand 8)
- H2BC5 (H2B clustered histone 5)
- CCL2 (C-C motif chemokine ligand 2)
- SYNE1 (spectrin repeat containing nuclear envelope protein 1)
- EGR1 (early growth response 1)
- MS4A1 (membrane spanning 4-domains A1)
- UTP14A (UTP14A small subunit processome component)
- MTF2 (metal response element binding transcription factor 2)
- CCNL1 (cyclin L1)
- ZNF451 (zinc finger protein 451)
- RPP38 (ribonuclease P/MRP subunit p38)
- NR4A1 (nuclear receptor subfamily 4 group A member 1)
- ARID5B (AT-rich interaction domain 5B)
- RGS2 (regulator of G protein signaling 2)
- SRSF7 (serine and arginine rich splicing factor 7)
- MT1G (metallothionein 1G)
- SLC19A2 (solute carrier family 19 member 2)
- H2AC6 (H2A clustered histone 6)
- H2BC12L (H2B clustered histone 12 like)
- NFATC1 (nuclear factor of activated T cells 1)
- CDKN2AIP (CDKN2A interacting protein)
- FHL2 (four and a half LIM domains 2)
- INTS13 (integrator complex subunit 13)
- POLG2 (DNA polymerase gamma 2, accessory subunit)
- KDM3A (lysine demethylase 3A)
- MT1E (metallothionein 1E)
- WASHC4 (WASH complex subunit 4)
- HES1 (hes family bHLH transcription factor 1)
- RELB (RELB proto-oncogene, NF-kB subunit)
- DDIT3 (DNA damage inducible transcript 3)
- ETNK1 (ethanolamine kinase 1)
- IER3 (immediate early response 3)
- KLF6 (KLF transcription factor 6)
- HAL (histidine ammonia-lyase)
- ATF3 (activating transcription factor 3)
- TSC22D1 (TSC22 domain family member 1)
- ARHGAP29 (Rho GTPase activating protein 29)
- KYNU (kynureninase)
- NR3C1 (nuclear receptor subfamily 3 group C member 1)
- IL6 (interleukin 6)
- ZBTB20 (zinc finger and BTB domain containing 20)
- FNBP4 (formin binding protein 4)
- MT1H (metallothionein 1H)
- H2BC12 (H2B clustered histone 12)
- JUN (Jun proto-oncogene, AP-1 transcription factor subunit)
- NEDD9 (neural precursor cell expressed, developmentally down-regulated 9)
- IER2 (immediate early response 2)

Decreased expression (96):
CD99, NID1, CD93, CA2, HPGD, SLC6A8, RNASE6, MUC4, GPR161, RTN1, CRABP2, AK4, DKK1, COL1A2, RNASE1, TUBB, GNA11, IDO1, GPC3, COL5A1, CCNF, CX3CR1, TYROBP, XCL1, KANK2,
DCHS1, MAP1B, PSAT1, FHL1, SLC7A11, HSPA1A, HSP90B1, DES, GLUL, PBX3, SDC1, DPYSL2, TMSB15A, FCGRT, HSPA8, HSD17B6, KAZN, MEIS2, AKR1C2, SNX6, FSTL1, CKB, ATP2A2, CCL5, RXRA,
SNX7, AKR1C1, NES, HLA-DPB1, MLEC, C1QB, HLA-DQB1, TLCD3A, GRN, NETO2, RBP1, MEX3D, AUTS2, DPP4, PTGIS, HNRNPAB, LMNB2, C14orf132, MLLT11, CANT1, VASH1, CD14, ADH1B, SLC16A1, KIAA0930,
LAPTM4B, CAMK2N1, A2M, SORBS1, FCGBP, SCD, ANXA4, C6orf62, GLO1, B3GNT1, KIF20A, ALDH3A2, CAST, MAOA, B4GALT5, GAL, CCND1, EIF1AY, FBLN1, HLA-DPA1, HNRNPA0
